# AA-22-PQ14_0.1uM

Organism: Homo sapiens
Source: Harmonizome dataset NIBR DRUG-seq U2OS MoA Box Gene Expression Profiles
Set type: drug perturbation
Association: gene-drug perturbation associations by differential expression of gene following drug perturbation
Measurement: gene expression by RNA-seq

Dose=0.1uM, trans-3,4,4a,5,10,10a-hexahydro-9-iodo-6-methoxy-4-methyl-2H-naphth[2,3-b]-1,4-oxazine, ADRA1A agonist targeting ADRA1A (Novartis, 15131080)

Increased expression (5):
RPLP2, RPL11, SRL, PSMB3, CRYAB

Decreased expression (1):
- CLU (clusterin)

Link: https://pubchem.ncbi.nlm.nih.gov/compound/15131080
